Set: altizide-6089
Species: Homo sapiens
Database: Harmonizome dataset CMAP Signatures of Differentially Expressed Genes for Small Molecules
Set type: small molecule perturbation
Association: gene-small molecule associations by differential expression of gene following small molecule perturbation
Measurement: gene expression by microarray

Increased expression (99):
- SHFL (shiftless antiviral inhibitor of ribosomal frameshifting)
- KRT15 (keratin 15)
- PPIL2 (peptidylprolyl isomerase like 2)
- EXOC6B (exocyst complex component 6B)
- CDK13 (cyclin dependent kinase 13)
- SLAMF8 (SLAM family member 8)
- BRME1 (break repair meiotic recombinase recruitment factor 1)
- SNTA1 (syntrophin alpha 1)
- SIGLEC7 (sialic acid binding Ig like lectin 7)
- THBS3 (thrombospondin 3)
- TCL6 (T cell leukemia/lymphoma 6)
- ADGRA2 (adhesion G protein-coupled receptor A2)
- HYAL1 (hyaluronidase 1)
- CYP7B1 (cytochrome P450 family 7 subfamily B member 1)
- ITGB7 (integrin subunit beta 7)
- ALOX5AP (arachidonate 5-lipoxygenase activating protein)
- FUT6 (fucosyltransferase 6)
- PTPN11 (protein tyrosine phosphatase non-receptor type 11)
- MAPK8 (mitogen-activated protein kinase 8)
- CYP2D6 (cytochrome P450 family 2 subfamily D member 6 (gene/pseudogene))
- NLGN4X (neuroligin 4 X-linked)
- PHLDB1 (pleckstrin homology like domain family B member 1)
- KIF26B (kinesin family member 26B)
- GSTT4 (glutathione S-transferase theta 4)
- SRGAP3 (SLIT-ROBO Rho GTPase activating protein 3)
- ADAMTS13 (ADAM metallopeptidase with thrombospondin type 1 motif 13)
- ZMYND10 (zinc finger MYND-type containing 10)
- OTOR (otoraplin)
- RAI1 (retinoic acid induced 1)
- ZZEF1 (zinc finger ZZ-type and EF-hand domain containing 1)
- MGAT5 (alpha-1,6-mannosylglycoprotein 6-beta-N-acetylglucosaminyltransferase)
- UMOD (uromodulin)
- RPL23AP53 (ribosomal protein L23a pseudogene 53)
- PODNL1 (podocan like 1)
- GBP2 (guanylate binding protein 2)
- NABP1 (nucleic acid binding protein 1)
- KCNMA1 (potassium calcium-activated channel subfamily M alpha 1)
- IL11 (interleukin 11)
- PCDH7 (protocadherin 7)
- LMX1B (LIM homeobox transcription factor 1 beta)
- CCL2 (C-C motif chemokine ligand 2)
- SNHG14 (small nucleolar RNA host gene 14)
- SOX10 (SRY-box transcription factor 10)
- HNF1B (HNF1 homeobox B)
- CXCL6 (C-X-C motif chemokine ligand 6)
- TAF6L (TATA-box binding protein associated factor 6 like)
- TM4SF5 (transmembrane 4 L six family member 5)
- URB1 (URB1 ribosome biogenesis factor)
- MGAT3 (beta-1,4-mannosyl-glycoprotein 4-beta-N-acetylglucosaminyltransferase)
- KIT (KIT proto-oncogene, receptor tyrosine kinase)
- TLE2 (TLE family member 2, transcriptional corepressor)
- PML (PML nuclear body scaffold)
- FUT5 (fucosyltransferase 5)
- SEMA4G (semaphorin 4G)
- RTEL1 (regulator of telomere elongation helicase 1)
- MAGEA8 (MAGE family member A8)
- BRF1 (BRF1 general transcription factor IIIB subunit)
- PRM1 (protamine 1)
- RELN (reelin)
- MNMIP1 (manchette microtubule inner protein 1)
- IFFO1 (intermediate filament family orphan 1)
- RPL35A (ribosomal protein L35a)
- PPP2CB (protein phosphatase 2 catalytic subunit beta)
- CYBB (cytochrome b-245 beta chain)
- CYP3A5 (cytochrome P450 family 3 subfamily A member 5)
- MXRA5 (matrix remodeling associated 5)
- RPS4Y1 (ribosomal protein S4 Y-linked 1)
- TP63 (tumor protein p63)
- BAIAP3 (BAI1 associated protein 3)
- PAX8 (paired box 8)
- OLFML2B (olfactomedin like 2B)
- UCN (urocortin)
- TTLL4 (tubulin tyrosine ligase like 4)
- AQP6 (aquaporin 6)
- TLX3 (T cell leukemia homeobox 3)
- PDLIM3 (PDZ and LIM domain 3)
- AKAP1 (A-kinase anchoring protein 1)
- SOCS7 (suppressor of cytokine signaling 7)
- PPP2R5B (protein phosphatase 2 regulatory subunit B'beta)
- MST1 (macrophage stimulating 1)
- ACAN (aggrecan)
- ZFPL1 (zinc finger protein like 1)
- STS (steroid sulfatase)
- IRF8 (interferon regulatory factor 8)
- GPR68 (G protein-coupled receptor 68)
- ZNF518A (zinc finger protein 518A)
- PAPPA2 (pappalysin 2)
- SMG6 (SMG6 nonsense mediated mRNA decay factor)
- SLN (sarcolipin)
- PLXNB3 (plexin B3)
- HFE (homeostatic iron regulator)
- FKRP (fukutin related protein)
- SLC12A4 (solute carrier family 12 member 4)
- STON1 (stonin 1)
- SNCAIP (synuclein alpha interacting protein)
- SRCAP (Snf2 related CREBBP activator protein)
- FGFR2 (fibroblast growth factor receptor 2)
- CCL11 (C-C motif chemokine ligand 11)
- AMELY (amelogenin Y-linked)

Decreased expression (97):
- CES3 (carboxylesterase 3)
- SLC34A2 (solute carrier family 34 member 2)
- ETNK2 (ethanolamine kinase 2)
- YIF1B (Yip1 interacting factor homolog B, membrane trafficking protein)
- STARD3 (StAR related lipid transfer domain containing 3)
- PLCD1 (phospholipase C delta 1)
- IQCC (IQ motif containing C)
- DENND2B (DENN domain containing 2B)
- PDE6B (phosphodiesterase 6B)
- PCSK7 (proprotein convertase subtilisin/kexin type 7)
- PCOTH (prostate and testis expressed opposite C1QTNF9B and MIPEP)
- ZSCAN2 (zinc finger and SCAN domain containing 2)
- BAHCC1 (BAH domain and coiled-coil containing 1)
- HS3ST3A1 (heparan sulfate-glucosamine 3-sulfotransferase 3A1)
- TMEM120B (transmembrane protein 120B)
- UPP1 (uridine phosphorylase 1)
- LRRC61 (leucine rich repeat containing 61)
- SETD1A (SET domain containing 1A, histone lysine methyltransferase)
- MRPL52 (mitochondrial ribosomal protein L52)
- TGFBR1 (transforming growth factor beta receptor 1)
- PMCHL1 (pro-melanin concentrating hormone like 1 (pseudogene))
- SCN1B (sodium voltage-gated channel beta subunit 1)
- KIF13A (kinesin family member 13A)
- BMP15 (bone morphogenetic protein 15)
- C3orf18 (chromosome 3 open reading frame 18)
- CYP2B7P (cytochrome P450 family 2 subfamily B member 7, pseudogene)
- NTF3 (neurotrophin 3)
- SEMA4A (semaphorin 4A)
- CA5BP1 (carbonic anhydrase 5B pseudogene 1)
- NDE1 (nudE neurodevelopment protein 1)
- MYLK (myosin light chain kinase)
- DNMT3A (DNA methyltransferase 3 alpha)
- CHPF (chondroitin polymerizing factor)
- ANP32A-IT1 (ANP32A intronic transcript 1)
- KIF13B (kinesin family member 13B)
- PDK4 (pyruvate dehydrogenase kinase 4)
- LINC03124 (long independently transcribed non-coding RNA 3124)
- EFNA3 (ephrin A3)
- MVD (mevalonate diphosphate decarboxylase)
- DEF6 (DEF6 guanine nucleotide exchange factor)
- FAM30A (family with sequence similarity 30 member A)
- TNRC6B (trinucleotide repeat containing adaptor 6B)
- PIM1 (Pim-1 proto-oncogene, serine/threonine kinase)
- ITGA5 (integrin subunit alpha 5)
- MALL (mal, T cell differentiation protein like)
- KIAA0319L (KIAA0319 like)
- POLL (DNA polymerase lambda)
- IRF2BP1 (interferon regulatory factor 2 binding protein 1)
- TUBA3C (tubulin alpha 3c)
- OR2F1 (olfactory receptor family 2 subfamily F member 1)
- TMC5 (transmembrane channel like 5)
- F3 (coagulation factor III, tissue factor)
- PDGFD (platelet derived growth factor D)
- FGD1 (FYVE, RhoGEF and PH domain containing 1)
- HSPA1L (heat shock protein family A (Hsp70) member 1 like)
- KLF2 (KLF transcription factor 2)
- ZNF532 (zinc finger protein 532)
- ARHGEF17 (Rho guanine nucleotide exchange factor 17)
- SLC35C1 (solute carrier family 35 member C1)
- H2AC14 (H2A clustered histone 14)
- GRPR (gastrin releasing peptide receptor)
- SLC9A8 (solute carrier family 9 member A8)
- FBXO22 (F-box protein 22)
- PTK6 (protein tyrosine kinase 6)
- ARPIN (actin related protein 2/3 complex inhibitor)
- SRPX (sushi repeat containing protein X-linked)
- CRYGC (crystallin gamma C)
- CEMIP (cell migration inducing hyaluronidase 1)
- PMCH (pro-melanin concentrating hormone)
- ENTREP1 (endosomal transmembrane epsin interactor 1)
- KRT24 (keratin 24)
- LMBR1L (limb development membrane protein 1 like)
- H3C2 (H3 clustered histone 2)
- TMEM158 (transmembrane protein 158)
- MSI1 (musashi RNA binding protein 1)
- HNRNPA3P1 (heterogeneous nuclear ribonucleoprotein A3 pseudogene 1)
- RPH3AL (rabphilin 3A like (without C2 domains))
- PIM2 (Pim-2 proto-oncogene, serine/threonine kinase)
- USB1 (U6 snRNA biogenesis phosphodiesterase 1)
- ING4 (inhibitor of growth family member 4)
- MAST3 (microtubule associated serine/threonine kinase 3)
- CSTA (cystatin A)
- DGAT1 (diacylglycerol O-acyltransferase 1)
- DHX35 (DEAH-box helicase 35)
- ACTL8 (actin like 8)
- FBXO31 (F-box protein 31)
- SLC38A12 (solute carrier family 38 member 12)
- RAB3A (RAB3A, member RAS oncogene family)
- TGFBR3 (transforming growth factor beta receptor 3)
- MAB21L4 (mab-21 like 4)
- PCDH12 (protocadherin 12)
- LRRC37A3 (leucine rich repeat containing 37 member A3)
- OTUB2 (OTU deubiquitinase, ubiquitin aldehyde binding 2)
- ZBTB48 (zinc finger and BTB domain containing 48)
- TMLHE (trimethyllysine hydroxylase, epsilon)
- DNAH17 (dynein axonemal heavy chain 17)
- COPZ2 (coat protein complex I subunit zeta 2)
